BTF3L4
Homo sapiens, CM4AI KOLF21J CRISPRi Gene Perturbation Atlas, Harmonizome

Up-regulated genes (220):
ABCG5 ABHD1 ACOT12 ACTA1 ACTL8 ADM ADRA1B AGTR1 AHSG AKR7L ANGPTL5 ANKRD62 ANKS4B ANXA2R ARL8B ARMS2 ART1 ASCL2 ASIC4 ATAD2 AZIN2 B3GALNT1 B3GNT2 BAHD1 BTG4
C10orf90 C22orf42 C2CD4B C2orf66 C7 C8orf90 CABLES1 CAPN7 CAPN9 CARD9 CASP1 CCDC152 CCDC22 CCDC27 CCL25 CCSER2 CCT7 CD274 CD80 CFAP77 CFHR3 CFI CHRNA6 CIMIP7 CLDN34
CNKSR3 COL16A1 COL5A2 CRX CTSC CX3CL1 CYGB CYP27B1 DDTL DENND2C DEPP1 DLX3 DND1 DUSP26 DUSP7 EDAR EFHB EGFL6 ELAC1 ERVV-1 FAM110A FAM181B FAM186A FCRLB FETUB
FKBP1C FMOD FOXD2 FRAT1 FUT3 G6PD GARIN6 GCM2 GJB3 GLRA3 GNRH2 GNRHR GPR22 GPR35 GUCY1B1 HAO2 HBB HCK HEPACAM HEPH HMGB1 HNF4A HTR2A IL12A IL31RA
IRAG2 IRX4 JAK3 JSRP1 KANTR KASH5 KAZALD1 KIAA0825 KIAA2013 KLK1 KRT77 KTN1 LARGE2 LGALS7B LHX2 LMF1 LOC122455342 LRRC36 MAEL MAP10 MAPK8IP2 MEA1 MICAL2 MMP21 MORN4
NACA2 NDN NDRG1 NEDD1 NIPAL4 NKPD1 NOTO NPIPA7 NR5A1 OLIG2 OR10G3 OR13G1 OR51M1 OR52P1 OXER1 PHF24 PHOSPHO1 PKD2L1 PKDREJ PLA2G10 PLEKHM3 PLGLB1 PLPP4 POU3F3 PPP1R14C
PPP1R27 PQBP1 PRDM12 PRXL2B PSG8 PSKH2 PTGER4 RAB44 RBM23 RBP4 REELD1 REM2 REN RFPL3 RGPD3 RGSL1 RLBP1 RNF150 RPL35 RPS9 RRH RSPH4A RUFY4 SACK1A SAG
SALL2 SELPLG SH3KBP1 SHISA7 SLC26A9 SLC28A2 SLC35G6 SLC38A8 SLC4A1 SMPD1 SNX30 SOWAHB SPACA5 SSTR4 STX11 SUN1 SURF1 SYCP3 TBATA TCAF2 TEKTIP1 TESPA1 TEX35 THEM6 TM7SF2
TMEM132D TMEM229A TMEM270 TMEM275 TNFSF10 TRPC7 TRPV6 TTC29 UPK3A UPK3B WNT11 ZACN ZCCHC12 ZDHHC15 ZMYND12 ZNF354A ZNF436 ZNF627 ZRANB1 ZSCAN5B
